SLC36A2
Homo sapiens, Harmonizome dataset LINCS L1000 CMAP CRISPR Knockout Consensus Signatures

solute carrier family 36 member 2 (NCBI Entrez Gene Database, 153201)

Link: https://ncbi.nlm.nih.gov/gene/153201
Set type: gene perturbation
Association: gene-gene associations by differential expression of gene A following perturbation of gene B
Measurement: gene expression by L1000 assay

Increased expression (250):
CHP1, XIC, S100A7, PI3, MAL, TNFSF10, SPON1, LPAR6, KLK10, NFKBIE, COG7, MYH10, RGS10, GPRC5A, LGALS2, FAM171A1, CLCA4, SIRT3, PLK1, LAMP3, TM4SF1, RHCG, EFEMP1, GNAS, LAPTM4B,
KRT6A, ALDH1A3, TNFAIP3, STEAP1, DEFB1, ORC4, ACP5, KLK6, CETN2, AKR1B10, CEACAM7, EMP1, CXCL13, NDUFB5, RCN2, SSR3, RGCC, GABRP, TXNDC9, CRIP1, ENC1, PRAME, CFAP20, FZD6, POSTN,
MMP11, MRPL40, ISG20, RTP4, MLF1, ATP5F1C, SCNN1A, ZNF277, MALL, CD59, GJA1, SPRR3, CRIPT, SPRR1B, H1-2, TIMM9, PFN2, DNAJB9, H2AC6, KLF4, PEX2, IKBKE, UCHL1, FOXC1, MUC16,
THBS1, NLRP2, BTG3, SVIL, DLD, PREPL, NVL, EHF, NQO1, IL13RA2, PTP4A1, CLMN, FOXG1, MUC4, S100A10, PDZK1IP1, UQCRC2, MAGEH1, CRNN, SH3TC1, HSPB1, EIF2S3, KRT16, FAM3C, CLDN8,
CEP68, CASP8, ATP6V1A, CA8, SPRR2B, GCNT3, CFI, APOBEC3G, RPS5, IL10RB, GSTA4, SCEL, MT1E, RAB11FIP1, DOCK4, EAPP, DHRS9, IFT57, TMEM14B, PITX3, KIFAP3, MREG, TSPAN1, SP140L, CD1E,
CCL20, LCN2, ESRP1, ADM, COX7A2L, ATF3, MUC5AC, ADORA2B, KLK8, WT1, EIF5A, DPYD, GOLT1B, IFT38, ADAMDEC1, MRTFB, TNNC1, IFIH1, PPIC, IFT52, SAMD9, PLAAT2, CS, SERPINB3, COG5,
B4GALT6, ALDH5A1, MAGEA3, SUMO1, ARHGEF3, MAGEA12, CHEK1, UBE2L6, HSD11B2, SLC25A12, MAGEA10, LY6D, EIF3E, MAT2B, GTF3C3, KLK7, MMP10, MS4A12, CLIC3, UBFD1, MT1F, ALDH3A1, CRCT1, PRKRA, NMD3,
SPRR1A, ID3, HOXB13, AP1S1, AOC1, ITFG1, SLC35A3, LY96, MAIP1, RRAS2, ATG5, SMU1, CGRRF1, ESD, EFHC1, MCL1, FAM162A, COPS2, CD1A, EVI2A, CASP10, HPSE, POLR2J2, PALMD, LIPT1,
CLIC5, TRAT1, NPR3, COL5A2, PSMD10, PHF11, DUOX2, PLOD2, DEFB4A, LTB, MDFIC, VEGFA, FN1, SST, SCGB1A1, TNNT1, TMEM168, CLEC2B, ITM2C, SNCAIP, NEBL, NXN, DLEU1, CYP1A1, TBC1D31,
COL2A1, ATP6V1F, CHMP5, MT2A, MRS2, PRR7, CFLAR, COL11A1, COQ8A, TMPRSS4, GYPC, TOMM22, HSPA8, IARS2, MNAT1, PIGR, S100A2, ADPRM, GIMAP6, MXRA7, RARRES1, EIF3H, KRT13, SERPINB2, UBE2E3

Decreased expression (249):
SCGB2A2, AZGP1, MGLL, BASP1, TFF3, CLU, SCGB1D2, GATM, ARG1, BEX1, S100P, SLC75A1, PLIN2, LTF, DACH1, RPS4Y1, TCN1, KRT7, RTN2, LYZ, AGR2, TENT5A, ADI1, NAV2, SERPINE2,
ABHD6, TMEM176B, CPS1, LOXL1, RNASE3, SPINK1, OLFM4, FBP1, ELN, HMGCS2, MFAP3L, RNASE2, DCLK1, PCDH17, MSRB1, CAMP, RAPSN, CGA, AZU1, ACADVL, FCGR3B, CLC, CEBPA, ITIH3, ADGRG2,
CTSG, CXCL12, DHRS2, CRISPLD2, DNAJA3, UGT2B4, PCP4, ELANE, COBL, DEFA4, MB, PLXNC1, LMO2, FAM193A, PXDN, SKIC2, PLEK, C4BPA, KANK1, FST, LPCAT1, GNA11, CCL4, TFF1, SOX9,
HBD, PSMD2, KANK2, UGT2B28, CXCL14, CALCA, SPON2, CX3CR1, TUBA4A, CEACAM8, ITIH1, TXLNA, SLIT2, RET, SLC39A6, TPSAB1, HNRNPM, CTNND2, KRT8, OXTR, TSPAN8, NEFH, APMAP, CRP, LGR5,
MAEA, FADS1, PCNA, PON3, ANXA3, PRDX2, GAREM1, CACNA2D2, ACKR1, APOA1, PTBP1, ACSL1, IRS1, BRD4, PTP4A2, FBLN2, OLFM1, TFR2, MFHAS1, RNF4, PIP, PHKA2, GALNT7, SCAND1, MFAP4,
CANT1, MAF, MS4A3, HLA-C, IGHMBP2, HMG20B, HSD17B2, ACTN1, GALNT6, APOB, EIF3B, ZBTB18, TMEM176A, RNPS1, HYOU1, CRISP3, RYBP, ZMIZ1, CSF3R, G0S2, WDR13, AHSG, P4HB, TUBB2B, PHC2,
CPE, ABAT, MID1IP1, SLC25A13, TBC1D30, QPCT, CD320, FEN1, VCL, MBL2, ITM2A, ANKRD11, TESC, MELK, KEAP1, ZBTB20, CYP4F3, CD63, TRIO, ADD1, TGFBR3, NOTCH2NLA, IRAK1, RHOBTB3, ZZEF1,
ZNF423, COL14A1, CDO1, NIT1, LIMCH1, NAA60, ALDH4A1, CCNF, TIMP4, GCA, CFD, HHEX, DHX15, MNDA, ATP5ME, CDC34, ACTN4, SEC16A, PTPRE, NSD2, SUV39H1, PRC1, ORM1, AURKAIP1, CDKN1B,
CALCB, SLC30A1, TLE1, PPFIA1, WDR1, KIF14, INSR, IGF1, ICMT, CTPS1, CST7, TENT4A, XK, MACROH2A1, VTN, LTBP1, TTR, ADCY9, SERPINC1, EIF1AY, ABCB1, MGRN1, NINJ2, SETBP1, ELAC2,
FGL1, NACC2, TYROBP, MFAP2, SERPING1, FBLN5, BPI, MGAM, CDH1, RABAC1, SLC20A1, FPR1, S100A4, FZD2, GPC3, NUCB1, RAB8A, APOA2, REC8, F13A1, CDC20, SLC38A1, DKFZP586I1420, TACC3
